CPC014 VCAP 24H-s1142-10.0
Homo sapiens, Enrichr library LINCS L1000 Chem Pert

Set type: genes differentially expressed after treatment with a drug or compound
Resource: https://clue.io/

Up-regulated or higher (113):
- AASS (aminoadipate-semialdehyde synthase)
- ABCC5 (ATP binding cassette subfamily C member 5)
- ACAA2 (acetyl-CoA acyltransferase 2)
- ADH5 (alcohol dehydrogenase 5 (class III), chi polypeptide)
- ADRA2A (adrenoceptor alpha 2A)
- AKIRIN2-AS1
- ATRAID (all-trans retinoic acid induced differentiation factor)
- C11orf71 (chromosome 11 open reading frame 71)
- CACNA1D (calcium voltage-gated channel subunit alpha1 D)
- CACYBP (calcyclin binding protein)
- CAD (carbamoyl-phosphate synthetase 2, aspartate transcarbamylase, and dihydroorotase)
- CAPN10 (calpain 10)
- CCDC59 (coiled-coil domain containing 59)
- CCND2 (cyclin D2)
- CCT8 (chaperonin containing TCP1 subunit 8)
- CHD8 (chromodomain helicase DNA binding protein 8)
- CLEC16A (C-type lectin domain containing 16A)
- CLOCK (clock circadian regulator)
- COPZ1 (coat protein complex I subunit zeta 1)
- CPNE6 (copine 6)
- DICER1 (dicer 1, ribonuclease III)
- DIMT1 (DIM1 rRNA methyltransferase and ribosome maturation factor)
- DNAAF11 (dynein axonemal assembly factor 11)
- DOCK6 (dedicator of cytokinesis 6)
- EPS15 (epidermal growth factor receptor pathway substrate 15)
- ERG (ETS transcription factor ERG)
- FOXC2 (forkhead box C2)
- HNRNPA3 (heterogeneous nuclear ribonucleoprotein A3)
- HSP90B1 (heat shock protein 90 beta family member 1)
- HSPG2 (heparan sulfate proteoglycan 2)
- HTR2C (5-hydroxytryptamine receptor 2C)
- HTR3A (5-hydroxytryptamine receptor 3A)
- HTR5A (5-hydroxytryptamine receptor 5A)
- HUS1 (HUS1 checkpoint clamp component)
- ICA1 (islet cell autoantigen 1)
- ICAM2 (intercellular adhesion molecule 2)
- IDH3A (isocitrate dehydrogenase (NAD(+)) 3 catalytic subunit alpha)
- IL12A (interleukin 12A)
- INPP5B (inositol polyphosphate-5-phosphatase B)
- ITGBL1 (integrin subunit beta like 1)
- ITPR1 (inositol 1,4,5-trisphosphate receptor type 1)
- JPT2 (Jupiter microtubule associated homolog 2)
- KCNJ12 (potassium inwardly rectifying channel subfamily J member 12)
- KCNK15 (potassium two pore domain channel subfamily K member 15)
- KDM4A (lysine demethylase 4A)
- KLHL22 (kelch like family member 22)
- KLHL35 (kelch like family member 35)
- LAMA2 (laminin subunit alpha 2)
- LDLRAP1 (low density lipoprotein receptor adaptor protein 1)
- LMX1B (LIM homeobox transcription factor 1 beta)
- LOC145678
- LOXL2 (lysyl oxidase like 2)
- LRP3 (LDL receptor related protein 3)
- LTBP4 (latent transforming growth factor beta binding protein 4)
- MELK (maternal embryonic leucine zipper kinase)
- MRPL24 (mitochondrial ribosomal protein L24)
- NASP (nuclear autoantigenic sperm protein)
- NEU2 (neuraminidase 2)
- NOX1 (NADPH oxidase 1)
- NPAS1 (neuronal PAS domain protein 1)
- NPAS2 (neuronal PAS domain protein 2)
- NPHS1 (NPHS1 adhesion molecule, nephrin)
- NPM1 (nucleophosmin 1)
- NPM3 (nucleophosmin/nucleoplasmin 3)
- NPR1 (natriuretic peptide receptor 1)
- NPR2 (natriuretic peptide receptor 2)
- NR0B1 (nuclear receptor subfamily 0 group B member 1)
- NR0B2 (nuclear receptor subfamily 0 group B member 2)
- NR2E3 (nuclear receptor subfamily 2 group E member 3)
- NREP (neuronal regeneration related protein)
- OGFOD1 (2-oxoglutarate and iron dependent oxygenase domain containing 1)
- P2RY14 (purinergic receptor P2Y14)
- P2RY2 (purinergic receptor P2Y2)
- PACC1 (proton activated chloride channel 1)
- PAX4 (paired box 4)
- PDE4DIP (phosphodiesterase 4D interacting protein)
- PDK3 (pyruvate dehydrogenase kinase 3)
- PHGDH (phosphoglycerate dehydrogenase)
- PID1 (phosphotyrosine interaction domain containing 1)
- PLCE1 (phospholipase C epsilon 1)
- PNOC (prepronociceptin)
- PPFIBP2 (PPFIB scaffold protein 2)
- PPIA (peptidylprolyl isomerase A)
- PPP2R5B (protein phosphatase 2 regulatory subunit B'beta)
- PRCP (prolylcarboxypeptidase)
- PRKCI (protein kinase C iota)
- PRR16 (proline rich 16)
- PTPN21 (protein tyrosine phosphatase non-receptor type 21)
- PTPRC (protein tyrosine phosphatase receptor type C)
- PVALB (parvalbumin)
- PVR (PVR cell adhesion molecule)
- PYY (peptide YY)
- QKI (QKI, KH domain containing RNA binding)
- RBCK1 (RANBP2-type and C3HC4-type zinc finger containing 1)
- REG1A (regenerating family member 1 alpha)
- RTN3 (reticulon 3)
- SNX4 (sorting nexin 4)
- TALDO1 (transaldolase 1)
- TFPI (tissue factor pathway inhibitor)
- THG1L (tRNA-histidine guanylyltransferase 1 like)
- TM9SF1 (transmembrane 9 superfamily member 1)
- TMEM161A (transmembrane protein 161A)
- TMPRSS3 (transmembrane serine protease 3)
- TNFAIP8 (TNF alpha induced protein 8)
- TNFRSF11B (TNF receptor superfamily member 11b)
- TNPO2 (transportin 2)
- TRIB3 (tribbles pseudokinase 3)
- VAMP2 (vesicle associated membrane protein 2)
- WASHC3 (WASH complex subunit 3)
- WFDC8 (WAP four-disulfide core domain 8)
- XPNPEP2 (X-prolyl aminopeptidase 2)
- ZFAND5 (zinc finger AN1-type containing 5)
- ZNF10 (zinc finger protein 10)

Down-regulated or lower (95):
NRIP1, CALM1, HRH4, ATXN7L1, ATRN, RSRP1, CASP3, DNAJC2, CROCC, EXOC3, AGK, CCL18, PIN1, SMNDC1, ALDH4A1, EEA1, CADM4, PLS1, INPP1, CDC25A, EFCAB14, GARRE1, APPBP2, LYRM1, JMJD6,
COPB2, GATA3, GYPA, CNOT4, BRD4, ABCD1, KAT6A, LINC00574, GOLPH3L, BABAM2, ESRRA, ADAMTS7, CEP83, CHD9, PLEKHM1, EED, HAND2, NPEPL1, HDGFL3, DOT1L, RAI14, ESS2, HCG4, CIAO3, GRAMD1C,
AKR1C1, ABLIM1, BTC, CRYZ, ANKRD10, DOK4, HLA-DPA1, ARHGAP35, CREB3L1, ATP2C1, SHB, AP3S2, GPR161, DIAPH1, CYBB, TGFBR2, PSMD2, DHRS2, CNTLN, CASKIN2, CHIC2, CRYBB2P1, CAMKK2, MNAT1, CAMK1G,
ARHGAP25, FADS2, HEG1, RACK1, ANXA11, NNT, CPNE1, CCDC33, SLC25A14, BCAT1, PAK6, DUSP1, GRK5, ARRB2, COL1A1, MTFR1, YJU2, ASIC3, CCHCR1, TIMP2
